# BC-62-RZ55_0.1uM

Organism: Homo sapiens
Source: Harmonizome dataset NIBR DRUG-seq U2OS MoA Box Gene Expression Profiles
Set type: drug perturbation
Association: gene-drug perturbation associations by differential expression of gene following drug perturbation
Measurement: gene expression by RNA-seq

Dose=0.1uM, Flavopereirine, 5-HT Reuptake Inhibitors;Acetylcholinesterase Inhibitors;DNA-Intercalating Drugs targeting ACHE, SLC6A4 (Novartis, 65171)

Increased expression (63):
- MYL6 (myosin light chain 6)
- RRP9 (ribosomal RNA processing 9, U3 small nucleolar RNA binding protein)
- RPL37A (ribosomal protein L37a)
- COX8A (cytochrome c oxidase subunit 8A)
- SCAMP3 (secretory carrier membrane protein 3)
- CLU (clusterin)
- GAPDH (glyceraldehyde-3-phosphate dehydrogenase)
- EIF5AL1 (eukaryotic translation initiation factor 5A like 1)
- CD81 (CD81 molecule)
- VPS72 (vacuolar protein sorting 72 homolog)
- PPDPF (pancreatic progenitor cell differentiation and proliferation factor)
- STK11 (serine/threonine kinase 11)
- URGCP-MRPS24 (URGCP-MRPS24 readthrough)
- TIMP1 (TIMP metallopeptidase inhibitor 1)
- TLN1 (talin 1)
- KRT17 (keratin 17)
- TUFM (Tu translation elongation factor, mitochondrial)
- SNRPB (small nuclear ribonucleoprotein polypeptides B and B1)
- C1D (C1D nuclear receptor corepressor)
- SRMS (src-related kinase lacking C-terminal regulatory tyrosine and N-terminal myristylation sites)
- CD151 (CD151 molecule (Raph blood group))
- SEC61A1 (SEC61 translocon subunit alpha 1)
- KEAP1 (kelch like ECH associated protein 1)
- SLC38A10 (solute carrier family 38 member 10)
- PIEZO1 (piezo type mechanosensitive ion channel component 1 (Er blood group))
- GRN (granulin precursor)
- UBE2C (ubiquitin conjugating enzyme E2 C)
- PPP4C (protein phosphatase 4 catalytic subunit)
- SLC33A2 (solute carrier family 33 member 2)
- MAP7D1 (MAP7 domain containing 1)
- PLEC (plectin)
- TMEM132A (transmembrane protein 132A)
- TSSC4 (tumor suppressing subtransferable candidate 4)
- ARFGAP2 (ARF GTPase activating protein 2)
- UBA52 (ubiquitin A-52 residue ribosomal protein fusion product 1)
- IRF3 (interferon regulatory factor 3)
- NIPSNAP1 (nipsnap homolog 1)
- PELP1 (proline, glutamate and leucine rich protein 1)
- ABHD14B (abhydrolase domain containing 14B)
- LMNA (lamin A/C)
- GSDMD (gasdermin D)
- LTBP4 (latent transforming growth factor beta binding protein 4)
- MBOAT7 (membrane bound acylglycerophosphatidylinositol O-acyltransferase MBOAT7)
- UBA1 (ubiquitin like modifier activating enzyme 1)
- PMEPA1 (prostate transmembrane protein, androgen induced 1)
- NCSTN (nicastrin)
- SLC52A2 (solute carrier family 52 member 2)
- FASN (fatty acid synthase)
- HAGHL (hydroxyacylglutathione hydrolase like)
- EEF1A2 (eukaryotic translation elongation factor 1 alpha 2)
- UBL4A (ubiquitin like 4A)
- TUBB (tubulin beta class I)
- TELO2 (telomere maintenance 2)
- MFAP2 (microfibril associated protein 2)
- MAF1 (MAF1 negative regulator of RNA polymerase III)
- FSCN1 (fascin actin-bundling protein 1)
- OPN3 (opsin 3)
- P4HB (prolyl 4-hydroxylase subunit beta)
- TRPM2 (transient receptor potential cation channel subfamily M member 2)
- SLC3A2 (solute carrier family 3 member 2)
- PCSK1N (proprotein convertase subtilisin/kexin type 1 inhibitor)
- FUS (FUS DNA/RNA binding protein)
- CALR (calreticulin)

Decreased expression (221):
PFDN5, RPS8, RPS27A, TMSB10, RPS12, RPL23, DDX5, COA4, TYMS, RPL9, RPS13, RPL27A, RPS20, RBM22, UQCRQ, GABARAPL2, NPM1, RPS23, RPL12, RAN, RSL24D1, SRSF3, TPT1, MRPL33, NDN,
DYNLL1, CISD3, BIRC5, RPL5, RPL7, PCLAF, BZW1, SRP14, ARL6IP1, UBE2T, SUCLG1, EID1, SUGT1, LRRC37B, PSMC2, RPL37, ATP5PF, SAR1A, PIN4, RPS17, TPGS2, TXNDC9, CSTF3, RPS4X, RRM2,
PRKCH, RPL35, S100A10, RPS3A, SRSF9, NDUFB2, GNAS, PFN2, RPL30, SUB1, NUCB2, CSE1L, NBEAL1, FNTA, RNASE7, SFXN1, FGFR1, TPI1, RPL26, IRF2BP2, DPEP2, CCDC32, GART, OSTC, NDUFA6,
SLC25A3, KCTD13, SMC4, HOXB3, UQCR10, APPL2, BNIP2, RPL31, PPP1CC, PHLDB2, TARDBP, COX6C, TSR3, PPP2CA, HSBP1, ERLIN2, JKAMP, UQCRFS1, SIKE1, MRFAP1, MTHFD2, CCDC47, RPL4, GTF2A2, WDFY3,
SWI5, HIF1A, MRPL15, ST13, NFKBIA, CIAO2A, GDNF, PSMB1, DNAJC7, EIF2B2, CPA5, PGK1, TRIM7, NKAPD1, TMEM106B, PRNP, HERPUD1, DCUN1D5, SRPK1, BEST1, DBI, PELI3, FGFR1OP2, FCF1, NDUFAF7,
SNRPD3, HMGCS1, RPS16, TIMM8B, EEF1A1, NNT, SLC39A11, RBX1, EIF1, RPL34, GTF3A, PTP4A3, HSPA8, FASTKD2, PSMD9, RAB5IF, UBE2V2, TBC1D7, SEC13, EBNA1BP2, EIF2S2, C21orf58, RPL19, CFL2, NCOA4,
RPS6, SENP6, LDHA, AEN, CALM2, CMC1, WDR25, NCOR1, GMPR2, OGFRL1, TMCO1, MAGEA1, TAF9, PPP4R3A, YTHDF1, LPIN2, SNX7, YY1, MAGEA3, RPL27, CCAR1, CENPN, PUDP, SOCS4, TMEM60,
PTGES3, BDH1, ASCC3, BLMH, CD59, DEK, PSMB5, TOMM5, U2SURP, RPL32, RPS11, SP3, ATP5F1E, NDUFB6, RPL10A, MRPS10, PITRM1, COX7A2, MAGEA12, CFAP20, TUBA1C, TOP2A, JPT1, HDAC2, KPNA4,
BTF3L4, TRMT10C, BUB3, ZC3H7A, CBX3, ARMC1, TUBD1, CMTM3, USP21, TMEM129, PSMG1, SOD1, COG8, RAD21, SEPTIN11, BAG2, GFM2, ATP5PO, PDE2A, RPS29, NDUFS3

Link: https://pubchem.ncbi.nlm.nih.gov/compound/65171
